# CPC007 PC3 6H-BRD-A89352139-10.0

Organism: Homo sapiens
Source: Enrichr library LINCS L1000 Chem Pert
Set type: genes differentially expressed after treatment with a drug or compound
Resource: https://clue.io/

Up-regulated or higher (22):
- SLC29A1 (solute carrier family 29 member 1 (Augustine blood group))
- ALDH18A1 (aldehyde dehydrogenase 18 family member A1)
- ATP2B1 (ATPase plasma membrane Ca2+ transporting 1)
- PLP1 (proteolipid protein 1)
- CMAS (cytidine monophosphate N-acetylneuraminic acid synthetase)
- RFX1 (regulatory factor X1)
- PPIA (peptidylprolyl isomerase A)
- NR4A3 (nuclear receptor subfamily 4 group A member 3)
- ATP2B2 (ATPase plasma membrane Ca2+ transporting 2)
- ASMTL-AS1 (ASMTL antisense RNA 1)
- KCNK5 (potassium two pore domain channel subfamily K member 5)
- TGFBR2 (transforming growth factor beta receptor 2)
- KIF5C (kinesin family member 5C)
- NR3C1 (nuclear receptor subfamily 3 group C member 1)
- DDB2 (damage specific DNA binding protein 2)
- APOE (apolipoprotein E)
- SLC38A6 (solute carrier family 38 member 6)
- ITGB5 (integrin subunit beta 5)
- AGPAT4 (1-acylglycerol-3-phosphate O-acyltransferase 4)
- PLSCR2 (phospholipid scramblase 2)
- RFPL2 (ret finger protein like 2)
- CGA (glycoprotein hormones, alpha polypeptide)

Down-regulated or lower (28):
CXCR3, DNAJC22, PGGHG, BMP5, ARHGAP28, EFR3B, HNRNPH3, HNRNPH2, DHX9, ASIC2, CNTFR, ASS1, OXCT1, AASS, FOXG1, C2orf68, AKR1C1, FOS, CD27, EEF1D, IDH2, LMF2, RFC5, SESN1, CLDN7,
ZBED8, AOAH, MBNL1
